Bcr-Abl1 Decrease Atherosclerosis Coagulation GSE103908 1
Mus musculus, Enrichr library RNAseq Automatic GEO Signatures Mouse

Study: GSE103908
Set type: genes differentially expressed between conditions of a GEO RNA-seq study

Up-regulated or higher (250):
Ybx1, Rpl7a, Rpl23, Bag1, Ushbp1, Nme2, Rbm25, Rpl14, Myl6, Uqcrq, Uqcrh, Pomp, Gm10275, Blvrb, Rps8, Cox5b, Rps7-ps3, Cox17, Uqcc3, Micos10, Luc7l2, Rpl35rt, Rnf38, Rpl15, Ech1,
Lime1, Rpl38, Rps17, Rpl4, Rps20, Tma7, Ndufa2, Cox6a1, Rpl32, Gpx1, Dmwd, Rpl37rt, Rack1, Rpl28-ps1, Rpl17, Cgrrf1, Prdx5, Srsf6, Rps24, Zfas1, mt-Co3, Rbm5, Rpl37a, Gm42715, Edf1,
Rps15, Cep85, Trim7, Fcf1, Rps19, Snrpd2, Rpl26, Rps4x, Rpsa-ps10, Fdx2, Rps10, Coxfa4, Rpl10-ps3, Ewsr1, Chkb, Clec4f, Apoc3, Rpl35a, Rps11, Atp5f1e, Pnisr, Rpl21, Rps9, Dctn3, Gm15500,
Rpl11, Gm15427, Rpl19, Rpl8, Sec61b, Cox7b, Grk1, Rps5, Il3ra, Rplp1, Iscu, Septin4, Park7, Gnptg, Metap1d, Psmd4, Tet2, Txn1, Rpl6, Fth1, Sod1, Ogt, Gm8797, Mgst1, Clk2,
Spp2, Tmem256, Gm7536, Naca, Rpl18, Uba52, Psmb1, Apoc4, Cox14, Psmb6, Sem1, Rpl34, Ndufb4, Nop10, Arglu1, Gadd45gip1, Rpl7, Fnbp4, Atp5mk, Ncbp2as2, Cst3, Hnrnph1, Btf3, Ccdc141, Hint2,
Srp9, Cnpy2, Atp5mg, Rps28, Tgif2, Atp5pd, Zfp950, Rpl36al, Pfn1, Dad1, Mrpl13, Cox7a2, Clk4, Apoa2, Ndufs6, Ppp4c, Etfb, Eef1b2, Hnrnpdl, Psmb4, Serf2, Mrpl18, Rarres2, Gm29216, Arhgef1,
Atox1, Rplp2, Rpl31, Fbf1, Ppib, Mettl26, Eif3g, H3f3a, Vamp8, Angptl6, Atp5mf, Rps3a1, Pfdn5, Tmsb4x, Ssr4, Mif, Fkbp2, Anapc15, Plppr2, Rps23-ps1, Rps6, Gpx4, Rpl41, Lars2, Ccdc62,
Gm10288, Ccdc107, Chchd2, Rps27l, Cox4i1, Ndufa3, Rpl23a-ps3, Rplp0, Znrf1, Cenpa, Elob, Hsd17b8, Hint1, Fam193b, Rps18, Clec4g, Eif3f, Acp1, Atp6v1g1, Mdm4, Ndufb7, D8Ertd738e, Mrpl54, Mrps26, Rida,
GM11518, Sumo2, Cox6c, Rpl30, Clec1b, Tpt1, Mpc1, Rpl24, Rps29, Rpl29, Arhgap45, Luc7l3, Cuta, Rpl27a, Egfl7, Arrb2, Dcaf15, Cops9, Rabac1, Tpt1-ps3, Tpra1, Drap1, Cfp, Rps14, Rps27a,
Rps23, Ndufc1, Rpl18a, Rpl39, Apoe, Gm12918, Ndufb11, Apoc1, Gm8355, Uqcr10, Echdc2, Nxf1, Rps13, Zcchc7, Mug3-ps, Rps16, Irag2, Rpsa, Rpl13a, Rpl28, Rps12-ps3, Srsf11, Rps25, Rps25-ps1, Sat1

Down-regulated or lower (250):
Mia2, Cog7, Anks4b, Map3k20, Col18a1, Slc25a23, Enpep, Copa, Lrp1, Prepl, Abca6, Crebl2, Marchf6, Aco1, Myo1e, Tshz1, Atf2, Apob, Tm9sf4, Ppp6r1, Pcx, GM20425, Cyp4v3, Sh3d19, Coa5,
Xdh, Ddb1, Abhd15, Psmd1, Ndst1, Mttp, Pigr, Rab5b, Erap1, Mfn2, Uroc1, Dag1, Sec31a, Slc6a6, Zbtb7a, Nckap1, Gpam, Igf2r, Glyctk, Mmd2, Nhsl3, Dvl3, Aldh4a1, Furin, Prg4,
Cfhr4, Cpn2, Ctnna1, Prpf8, Dhcr7, Ahdc1, Notch2, Slc26a1, Ube3c, Pum1, Rab10, Pcca, Arhgef12, Sntb1, Dock1, Man2a1, Bzw1, Ctnnd1, Npc1, C3, Cds2, Lman1, Slc16a2, Slc39a9, C4b,
Fads2, Rnf44, Aldh7a1, Aplp2, Kif13b, Parp1, Copb2, Erlin1, Srebf2, Dsg2, Tnrc18, Tpcn1, AI464131, Aass, Serpind1, Pip4k2b, Lrpprc, Pnpla8, Pi4ka, St6gal1, Oxsm, Rcbtb1, Sorbs1, Oxr1, Pygl,
Prxl2c, Steep1, Kif1c, Ldlr, Nudt12, Hnf1a, Taco1, Dcaf1, Adcy9, Lig3, Acss3, Akr1c14, Zdhhc9, Hcfc1, Eif4g1, Pklr, Paics, Iqgap2, Hspa9, Slc25a13, Map4, Abcd1, Bcr, Zdhhc5, Nfic,
Scd1, Suclg2, Ptprf, Prkacb, Myrf, Vps35, Oxsr1, Parva, Fn1, Pcyox1, Lrrc3, Ece1, Gfm1, Fbxw11, Hyal1, Pik3ap1, Rxra, Dnajc22, Eif4ebp2, Pcyt1a, Usp5, Iigp1c, Gnai3, Ndufs1, Abat,
Gpat4, Gabbr2, Atp1a1, Uba1, Prkar2a, Lman2, Siae, Sdha, Gpc4, Rnf4, Dhx9, Abca3, Cul4a, Mmut, Crkl, Rassf3, Ptges3-ps, Pzp2, Dbt, Sacm1l, Gm14388, Zmpste24, Slc25a44, Pcsk6, Ccpg1,
Nat8f2, Setd1b, Atp6v1a, Cep170b, Robo1, Ogdh, Cald1, Tbc1d16, Tat, Alkbh5, Mapk1, Pcdh1, Ptgr3, Fat1, Nadk, Itih4, Tbc1d8b, C9, Trim25, Hnrnpul1, Itih2, Ttc38, Tjp1, Klb, Nedd4,
Pstpip2, Wdr6, Dpyd, Ugp2, Sec23a, Slc36a1, Zc3h7b, Ctnnb1, Ipo7, Isoc1, Cand1, Sec14l4, Cps1, Mthfd1, Snx9, Tm9sf2, Washc5, Ston1, Dhcr24, Pm20d1, Vps13c, Tollip, Myh9, Trim14, Ntrk2,
Slc38a4, Cyfip1, Nfe2l1, Adam9, Spin1, Nfix, Nup58, Plec, Myo1d, Ankrd28, AU040320, Ppp1ccb, Glyr1, Prnp, Pptc7, Ap2m1-ps, Pdxdc1, Masp1, Pacsin2, Xpo7, Cmtm6, Unkl, Slc35e1, Fads6, Cyp2f2
